# GR-235

Organism: Homo sapiens
Source: Enrichr library LINCS L1000 Chem Pert Consensus Sigs
Set type: genes differentially expressed after treatment with a drug or compound
Resource: https://maayanlab.cloud/sigcom-lincs/#/Download

Up-regulated or higher (248):
NIT2, TRAF5, CP, DCTPP1, GDF15, BEX3, CTSL, NR2F6, MSMO1, NPR3, SERPINB4, ACAA2, PRUNE2, DLK1, DNAJB1, NTS, CDC25B, CALML3, TLR4, CLTC, CA12, AKR1C1, PSCA, AADAC, HPCAL1,
SQLE, CENPU, COL1A2, MAP7, TYMS, ABCC4, GSTO1, GATAD2A, KCNE4, ADGRG2, MAP9, ENPEP, ZIC1, RAB8A, PI3, S100A2, NEBL, LOX, PCNA, PUF60, SDC2, ASPM, TUSC3, GBE1, NUCKS1,
GAL, F2RL1, IL13RA2, CFI, CHST2, NQO1, SDC1, CA9, APOA4, TRH, BNIP3, KIF5C, GCLM, DIAPH2, FMO1, AKR1C3, PFDN4, DCLK1, ENO1, TMEM109, LGR5, NDRG1, NQO2, HP, GLO1,
ALDH3A1, DHCR24, RRM1, ME1, SOD1, NCKAP1, RTN1, MAN1A1, COPS7A, EMX2, AGTR1, SERPINB5, PCSK1N, ZNF443, NFASC, GRIA2, SLPI, MMP1, ARPC5, FANCL, CD44, DEFA5, AK4, USP7, GC,
CFDP1, CUTA, SERPINI1, SLC27A2, GPX2, HSPA1A, RAP2A, GMPR, ZBTB20, DIRAS3, HAS2, AKR1B10, TALDO1, TMEM158, NCK2, CYP4F3, SELENOP, C1S, GCH1, CDC25A, HSPA8, GALNT11, CCNB2, NRCAM, FZD10,
KCNK5, NETO2, PCSK1, ECI2, STAR, UBE2C, LRP4, FGB, ACE2, PTGER2, FGG, PIR, REG1A, KRT2, FGF13, SPP1, PRC1, TYRP1, PTX3, CXCL14, SERPINA6, APOB, SERPINE1, DEFA6, CCDC47,
APOH, SCG5, TMEM97, CYB5A, RGS4, ZFC3H1, CFB, FDFT1, PTPRN2, DKK1, DEFB1, PSMD14, KIF5B, GSTA1, CLIC1, CXADR, LRP8, ABCC5, GALNT1, S100A7, AMDHD2, G6PD, EPS8, SERPINA1, DYNLRB1,
CYP3A5, PLOD2, TRAPPC3, PCOLCE2, TIMM9, APOA1, GINS2, CLGN, MACF1, AQP3, ABCC3, CLU, PKP1, KIF20A, KRT16, CBR1, IMPA2, ACOT13, TDP2, AHNAK2, ALDH3A2, HPRT1, LAPTM4B, TOP2A, WT1,
ANXA7, CYP4F11, HSP90AB1, EML1, CALML5, HMGCS1, NPTX2, TXNRD1, NPAS2, CCND1, NSG1, ETV4, PPP1R13B, ALDOA, UGDH, GCLC, CHI3L2, WSB2, MAMLD1, COXFA4L2, AKR1C2, SERPINE2, NELL2, GJA1, HMOX1,
CENPF, DPEP1, HSPH1, DTL, POLE2, ATP6V1B2, COQ8A, GUCY1A1, ITGB5, ZNF43, ITPR3, S100A8, LOXL1, CACNA2D2, LSS, SOX9, SPINK1, GATA6, ASXL2, HELZ, CX3CR1, GSR, S100A9

Down-regulated or lower (239):
CSAD, DMPK, SLC43A3, CFD, PRKAR2B, APOD, ACAD8, PRG2, ZDHHC4, CX3CL1, QKI, BTN2A2, MARF1, AHR, ATF3, CYBA, TRPM4, PLAU, ACACB, CCN1, CAB39, RABAC1, SGCE, LDHB, IER3,
PLTP, RELB, CCNG2, HPS5, EFEMP1, PPM1B, SLC11A2, DDX21, NCAM1, DALRD3, CD83, APOLD1, CLC, COL9A3, KPNA6, PIP, EEF1AKMT3, KLHL2, LTBP4, WDR45, CA2, EIF5A, PSAP, FABP4, DHRS2,
CTSS, SGK1, TNFAIP3, CALCOCO1, WLS, TIPARP, CITED2, STAT6, BTG2, PDCD4, CEACAM6, BSG, IVNS1ABP, CRELD2, KDSR, LGALS1, FZD2, YME1L1, LYZ, CD52, COL9A2, VASH1, SERINC1, MST1, OLFML2A,
SIRT3, ATF4, CCL13, FOSB, SERPINF1, GNE, CNN1, ARHGEF40, R3HDM4, GPR183, RFX5, OXA1L, MAGEA6, PPT1, GOLM1, ERBB3, RASSF2, PAN2, KRT18, ANO1, FHL1, STARD13, PSMB8, CCL2, SVIL,
ANXA1, TSPO, CCDC88A, GPX4, NR4A2, MEOX2, RGS13, CDA, TCIM, GADD45B, TRIM22, NLRP2, SC5D, ACKR3, DEPTOR, TIMP3, GOLGA8A, VPS37B, KLHL24, P2RY14, UBE2B, EFHD1, PER1, NFE2L2, MAPKBP1,
TSPAN15, AXL, CRIP1, MUC4, FEZ1, ERGIC2, ANXA3, CCK, SFRP4, ADIPOQ, DDB2, SMAD7, HCLS1, TACC1, FILIP1L, DNAJB2, EREG, RAMP1, TSC22D3, NR3C2, CYB5R2, GAS1, RGCC, HMG20B, EGR1,
CTSK, ASPN, TNS3, RAB11FIP1, ATG101, PINK1, PEG3, EMP3, FN1, GRN, CXCL9, NR4A1, ST6GAL1, ZSCAN18, GFPT1, CD74, G0S2, PLAC8, IGF2BP3, SLC2A10, BIK, REEP5, EGR2, ICAM1, NT5E,
DHRS3, CSF2RB, ZBED2, FSTL3, MAGEA12, CCL18, PLIN1, CD9, CPM, MGP, FADS3, SFRP1, SNCA, ADGRG6, DDIT3, ABCA8, BIRC3, MAGEA3, ZBTB18, DHDDS, CTSZ, CD37, GRB14, TXNIP, SLC31A2,
CAPG, ISG15, FGD6, PIK3CD, KRT7, OSR2, PROM1, CNPY2, NBPF10, STXBP2, AREG, ADO, GALNT6, AKIRIN1, ETHE1, PRKRIP1, RFTN1, CXCL10, ALDH2, HERPUD1, COL15A1, SRPX, BEX4, ID3, SPOP,
MAOA, ARHGAP32, RRS1, TGM2, IRS2, TFPI2, SYNM, FOS, PER2, ORMDL2, ARHGDIB, RPS6KA2, LTBP3, CHKB
